Organism: Homo sapiens
Source: Harmonizome dataset Tahoe Therapeutics Tahoe 100M Perturbation Atlas
Set type: drug perturbation
Association: gene-drug perturbation associations by differential expression of gene following drug perturbation
Measurement: gene expression by RNA-seq

Increased expression (100):
- AREG (amphiregulin)
- SLC2A3 (solute carrier family 2 member 3)
- PDE4D (phosphodiesterase 4D)
- MMP12 (matrix metallopeptidase 12)
- HSP90AB1 (heat shock protein 90 alpha family class B member 1)
- SEMA3A (semaphorin 3A)
- UAP1 (UDP-N-acetylglucosamine pyrophosphorylase 1)
- ZBTB20 (zinc finger and BTB domain containing 20)
- TMEM41B (transmembrane protein 41B)
- BIRC3 (baculoviral IAP repeat containing 3)
- ALDH1A1 (aldehyde dehydrogenase 1 family member A1)
- ITGB1 (integrin subunit beta 1)
- EGLN1 (egl-9 family hypoxia inducible factor 1)
- PDGFC (platelet derived growth factor C)
- DCBLD2 (discoidin, CUB and LCCL domain containing 2)
- HNRNPA2B1 (heterogeneous nuclear ribonucleoprotein A2/B1)
- TENM3 (teneurin transmembrane protein 3)
- SLC38A2 (solute carrier family 38 member 2)
- ERRFI1 (ERBB receptor feedback inhibitor 1)
- YAP1 (Yes1 associated transcriptional regulator)
- DST (dystonin)
- ADGRG6 (adhesion G protein-coupled receptor G6)
- EEF1A1 (eukaryotic translation elongation factor 1 alpha 1)
- STARD4 (StAR related lipid transfer domain containing 4)
- ANXA1 (annexin A1)
- TXNRD1 (thioredoxin reductase 1)
- ERBB4 (erb-b2 receptor tyrosine kinase 4)
- EEF2 (eukaryotic translation elongation factor 2)
- CELF2 (CUGBP Elav-like family member 2)
- HIVEP2 (HIVEP zinc finger 2)
- BIRC2 (baculoviral IAP repeat containing 2)
- CLDN1 (claudin 1)
- OXR1 (oxidation resistance 1)
- AKT3 (AKT serine/threonine kinase 3)
- CRISPLD1 (cysteine rich secretory protein LCCL domain containing 1)
- CCN2 (cellular communication network factor 2)
- XPO1 (exportin 1)
- ASPH (aspartate beta-hydroxylase)
- NEK7 (NIMA related kinase 7)
- CRIM1 (cysteine rich transmembrane BMP regulator 1)
- PCDH7 (protocadherin 7)
- ECT2 (epithelial cell transforming 2)
- VMP1 (vacuole membrane protein 1)
- ATP11A (ATPase phospholipid transporting 11A)
- MED13L (mediator complex subunit 13L)
- ADAM17 (ADAM metallopeptidase domain 17)
- RPL3 (ribosomal protein L3)
- EXOC6B (exocyst complex component 6B)
- AXIN2 (axin 2)
- RB1CC1 (RB1 inducible coiled-coil 1)
- RERE (arginine-glutamic acid dipeptide repeats)
- NPM1 (nucleophosmin 1)
- DSPP (dentin sialophosphoprotein)
- ETNK1 (ethanolamine kinase 1)
- RIMKLB (ribosomal modification protein rimK like family member B)
- NEBL (nebulette)
- EIF3A (eukaryotic translation initiation factor 3 subunit A)
- ERC1 (ELKS/RAB6-interacting/CAST family member 1)
- PTMS (parathymosin)
- EIF4A2 (eukaryotic translation initiation factor 4A2)
- HUWE1 (HECT, UBA and WWE domain containing E3 ubiquitin protein ligase 1)
- PEG10 (paternally expressed 10)
- GSK3B (glycogen synthase kinase 3 beta)
- EIF4B (eukaryotic translation initiation factor 4B)
- MYPN (myopalladin)
- PDE4B (phosphodiesterase 4B)
- CEP95 (centrosomal protein 95)
- RRM2 (ribonucleotide reductase regulatory subunit M2)
- NCEH1 (neutral cholesterol ester hydrolase 1)
- USP9X (ubiquitin specific peptidase 9 X-linked)
- LMO7 (LIM domain 7)
- RNF13 (ring finger protein 13)
- DYNC1H1 (dynein cytoplasmic 1 heavy chain 1)
- DLGAP1 (DLG associated protein 1)
- YES1 (YES proto-oncogene 1, Src family tyrosine kinase)
- HNRNPU (heterogeneous nuclear ribonucleoprotein U)
- CLDND1 (claudin domain containing 1)
- GNAI1 (G protein subunit alpha i1)
- NDUFV2 (NADH:ubiquinone oxidoreductase core subunit V2)
- CTNNA1 (catenin alpha 1)
- MDM2 (MDM2 proto-oncogene)
- EFNA5 (ephrin A5)
- PPP2R2A (protein phosphatase 2 regulatory subunit Balpha)
- KIF5B (kinesin family member 5B)
- ANKRD36 (ankyrin repeat domain 36)
- CDK19 (cyclin dependent kinase 19)
- USP34 (ubiquitin specific peptidase 34)
- IMMP2L (inner mitochondrial membrane peptidase subunit 2)
- ARHGAP12 (Rho GTPase activating protein 12)
- PPP1R15A (protein phosphatase 1 regulatory subunit 15A)
- ANKRD12 (ankyrin repeat domain 12)
- HERC4 (HECT and RLD domain containing E3 ubiquitin protein ligase 4)
- EDARADD (EDAR associated via death domain)
- PPP6R3 (protein phosphatase 6 regulatory subunit 3)
- SP3 (Sp3 transcription factor)
- ARL5B (ARF like GTPase 5B)
- EIF4G1 (eukaryotic translation initiation factor 4 gamma 1)
- IPO7 (importin 7)
- CAND1 (cullin associated and neddylation dissociated 1)
- ZNF217 (zinc finger protein 217)

Decreased expression (100):
- GAPDH (glyceraldehyde-3-phosphate dehydrogenase)
- VIM (vimentin)
- TMSB10 (thymosin beta 10)
- FTL (ferritin light chain)
- HSP90AA1 (heat shock protein 90 alpha family class A member 1)
- PTMA (prothymosin alpha)
- ERO1A (endoplasmic reticulum oxidoreductase 1 alpha)
- TPT1 (tumor protein, translationally-controlled 1)
- RPL35A (ribosomal protein L35a)
- ACTG1 (actin gamma 1)
- RPS6 (ribosomal protein S6)
- RPS8 (ribosomal protein S8)
- HSP90B1 (heat shock protein 90 beta family member 1)
- HMGA1 (high mobility group AT-hook 1)
- SCD (stearoyl-CoA desaturase)
- RPS27A (ribosomal protein S27a)
- HSPB1 (heat shock protein family B (small) member 1)
- RPL37A (ribosomal protein L37a)
- RPLP1 (ribosomal protein lateral stalk subunit P1)
- LRRTM4 (leucine rich repeat transmembrane neuronal 4)
- RPL38 (ribosomal protein L38)
- RPL12 (ribosomal protein L12)
- RAB7A (RAB7A, member RAS oncogene family)
- RPS19 (ribosomal protein S19)
- KPNB1 (karyopherin subunit beta 1)
- RPL19 (ribosomal protein L19)
- HMGB1 (high mobility group box 1)
- VDAC1 (voltage dependent anion channel 1)
- PDIA3 (protein disulfide isomerase family A member 3)
- EGR1 (early growth response 1)
- RPL23 (ribosomal protein L23)
- YWHAB (tyrosine 3-monooxygenase/tryptophan 5-monooxygenase activation protein beta)
- RPL9 (ribosomal protein L9)
- TPM4 (tropomyosin 4)
- RPL11 (ribosomal protein L11)
- S100A10 (S100 calcium binding protein A10)
- SERPINB2 (serpin family B member 2)
- RPLP2 (ribosomal protein lateral stalk subunit P2)
- EIF1 (eukaryotic translation initiation factor 1)
- NAP1L1 (nucleosome assembly protein 1 like 1)
- RPL34 (ribosomal protein L34)
- GNAS (GNAS complex locus)
- P4HB (prolyl 4-hydroxylase subunit beta)
- SLC38A1 (solute carrier family 38 member 1)
- S100A6 (S100 calcium binding protein A6)
- RBM39 (RNA binding motif protein 39)
- LOC102724023 (glutamine amidotransferase class 1 domain containing 3B)
- RPS27 (ribosomal protein S27)
- TPI1 (triosephosphate isomerase 1)
- RPS21 (ribosomal protein S21)
- TUBA1B (tubulin alpha 1b)
- RPL36 (ribosomal protein L36)
- PITPNC1 (phosphatidylinositol transfer protein cytoplasmic 1)
- PA2G4 (proliferation-associated 2G4)
- CALM1 (calmodulin 1)
- RPS12 (ribosomal protein S12)
- RPL10A (ribosomal protein L10a)
- NUCKS1 (nuclear casein kinase and cyclin dependent kinase substrate 1)
- ROBO2 (roundabout guidance receptor 2)
- S100A11 (S100 calcium binding protein A11)
- HMGA2 (high mobility group AT-hook 2)
- PSMA7 (proteasome 20S subunit alpha 7)
- VTI1A (vesicle transport through interaction with t-SNAREs 1A)
- CUX1 (cut like homeobox 1)
- RPL31 (ribosomal protein L31)
- LRRC23 (leucine rich repeat containing 23)
- RPL5 (ribosomal protein L5)
- PPDPF (pancreatic progenitor cell differentiation and proliferation factor)
- NR2F1 (nuclear receptor subfamily 2 group F member 1)
- NOP58 (NOP58 ribonucleoprotein)
- ADIPOR2 (adiponectin receptor 2)
- RPS13 (ribosomal protein S13)
- HSPH1 (heat shock protein family H (Hsp110) member 1)
- RPL32 (ribosomal protein L32)
- RPS14 (ribosomal protein S14)
- RPS29 (ribosomal protein S29)
- HSPA5 (heat shock protein family A (Hsp70) member 5)
- RPL37 (ribosomal protein L37)
- RPS10 (ribosomal protein S10)
- RPS16 (ribosomal protein S16)
- HSPD1 (heat shock protein family D (Hsp60) member 1)
- HMGCS1 (3-hydroxy-3-methylglutaryl-CoA synthase 1)
- RPS23 (ribosomal protein S23)
- PCDH9 (protocadherin 9)
- MAP1LC3B (microtubule associated protein 1 light chain 3 beta)
- RPS5 (ribosomal protein S5)
- RPS25 (ribosomal protein S25)
- NAV3 (neuron navigator 3)
- EEF1D (eukaryotic translation elongation factor 1 delta)
- DNAJA1 (DnaJ heat shock protein family (Hsp40) member A1)
- RPL36A (ribosomal protein L36a)
- RPS24 (ribosomal protein S24)
- TOMM7 (translocase of outer mitochondrial membrane 7)
- LDHB (lactate dehydrogenase B)
- GCG (glucagon)
- ANXA2 (annexin A2)
- MAP4K5 (mitogen-activated protein kinase kinase kinase kinase 5)
- RPL7 (ribosomal protein L7)
- TRA2A (transformer 2 alpha homolog)
- INTS6 (integrator complex subunit 6)

Gene set: L-Eflornithine (monohydrochloride)_A-427
L-Eflornithine (monohydrochloride) perturbation in A-427 cell line (Tahoe Therapeutics)
